Set: CPC012 NPC 24H-mwp00339-10.0
Species: Homo sapiens
Database: Enrichr library LINCS L1000 Chem Pert
Set type: genes differentially expressed after treatment with a drug or compound
Resource: https://clue.io/

Up-regulated or higher (57):
ABCA4, ADCYAP1, AGO2, ANKRD12, ANO1, ANO2, APC2, APOA1, APOE, ARHGAP19, ATP6V0E1, BAG3, BIRC2, CARD8, CASKIN2, CD81, CEP164, CFH, CLN3, COL19A1, COX7C, CPA2, CRAT, DDB2, DHX38,
DPF2, ECD, EDDM3B, EGFR, EGR1, EP300, EPS8L2, ERAL1, FOXI1, GNL3L, GRK6, GRN, GYS1, HUNK, ITGB2, JMJD7, KCNJ12, MBD3, MLEC, NR2E3, NRXN2, PLSCR2, PPP1R17, PRAF2, QTMAN,
RSU1, SLC29A1, SLC2A6, SRCAP, TBC1D1, TCF20, ZNF589

Down-regulated or lower (50):
- CDKN2D (cyclin dependent kinase inhibitor 2D)
- BECN1 (beclin 1)
- SBSPON (somatomedin B and thrombospondin type 1 domain containing)
- TJP1 (tight junction protein 1)
- MTMR7 (myotubularin related protein 7)
- MAP2K2 (mitogen-activated protein kinase kinase 2)
- CEP85 (centrosomal protein 85)
- NRP1 (neuropilin 1)
- AGRN (agrin)
- DHX29 (DExH-box helicase 29)
- IPO7 (importin 7)
- GGA1 (golgi associated, gamma adaptin ear containing, ARF binding protein 1)
- ZNF132 (zinc finger protein 132)
- FRMPD4 (FERM and PDZ domain containing 4)
- ATP2B3 (ATPase plasma membrane Ca2+ transporting 3)
- CEP57 (centrosomal protein 57)
- CDH4 (cadherin 4)
- DSCR4 (Down syndrome critical region 4)
- RARB (retinoic acid receptor beta)
- FASTKD1 (FASTK mitochondrial RNA regulator 1)
- ACSBG1 (acyl-CoA synthetase bubblegum family member 1)
- ARHGAP25 (Rho GTPase activating protein 25)
- NCR3 (natural cytotoxicity triggering receptor 3)
- CPNE6 (copine 6)
- H2AC11 (H2A clustered histone 11)
- NBR1 (NBR1 autophagy cargo receptor)
- ITGB6 (integrin subunit beta 6)
- RAB27A (RAB27A, member RAS oncogene family)
- PTGES (prostaglandin E synthase)
- MYL9 (myosin light chain 9)
- CEP97 (centrosomal protein 97)
- ATF7IP (activating transcription factor 7 interacting protein)
- IFNA2 (interferon alpha 2)
- CDK10 (cyclin dependent kinase 10)
- RFC2 (replication factor C subunit 2)
- RETREG2 (reticulophagy regulator family member 2)
- ALOX5AP (arachidonate 5-lipoxygenase activating protein)
- DCAF8 (DDB1 and CUL4 associated factor 8)
- GRN (granulin precursor)
- ARSD (arylsulfatase D)
- ABHD2 (abhydrolase domain containing 2, acylglycerol lipase)
- CALCRL (calcitonin receptor like receptor)
- CD7 (CD7 molecule)
- ARID1A (AT-rich interaction domain 1A)
- ECEL1 (endothelin converting enzyme like 1)
- ITGB5 (integrin subunit beta 5)
- DYNC1LI2 (dynein cytoplasmic 1 light intermediate chain 2)
- KXD1 (KxDL motif containing 1)
- BATF (basic leucine zipper ATF-like transcription factor)
- MEIS3P1 (Meis homeobox 3 pseudogene 1)
